Organism: Homo sapiens
Source: Enrichr library RNAseq Automatic GEO Signatures Human
Set type: genes differentially expressed between conditions of a GEO RNA-seq study

Up-regulated or higher (250):
AC009237.8, AC090945.1, AC093724.2, ADAMTS14, ADCY10P1, AGMAT, ALG1L1P, AP000304.12, APOC2, APOC4-APOC2, ARPC1B, ASPM, AURKB, BAX, BIRC5, BUB1, BUB1B, C20orf204, CATSPERQ, CCDC14, CCDC150, CCNI2, CCNO, CDC25C, CDC45,
CDCA2, CDCA5, CDCA8, CDK1, CDKN2A, CELSR3, CENPA, CEP55, CEP72, CFTR, CLDN1, CLDN3, CLRN3, CLSPN, CPNE1, CST1, CST2, CTD-2245F17.3, CYP2W1, DDC, DEPDC1B, DNAH3, DNMT3B, DSCC1, DSN1,
DTL, E2F1, ECT2, EFNA2, EMBP1, EME1, ENC1, EPCAM, EPSTI1, ERCC6L, ESM1, ETV4, EXO1, F2R, FAM24B, FBXO43, FCHO1, FGFR4, FIRRM, FOXA2, FOXS1, FRG2, FUCA2, GGT4P, GJB1,
GOLT1A, GPR160, GPRIN3, GRIN2D, H2AC25, H2AC8, H2BC8, H2BC9, H4C5, HENMT1, HJURP, HKDC1, HMMR, HNF1A, HNF1B, HNF4A, HNRNPA1P21, HOXA10, HOXA11, HOXA13, HOXA9, HOXB13, HOXB9, HOXC10, HOXC11,
HOXC8, HOXC9, HPDL, HSD17B7P2, HTRA4, IHH, IL17RB, IL32, ILDR1, INHBE, IQGAP3, KHDC4, KIF14, KIF18B, KIF20A, KIF22, KIF26B, KIF2C, KIF4A, KIFC1, KISS1, KNOP1, KRT8P12, KRT8P33, KRTAP5-1,
LAIR2, LINC00680, LINC03124, LRFN4, LRRC8D, LY6E, LY75, MAPK15, MCIDAS, MDK, MISP, MSH5, MSH5-SAPCD1, MSL3, MTBP, MTFR2, MTMR11, MYBL2, MYLK2, NAA10, NEK2, NFE2L3, NHLRC1, NOL4L, NRBF2P5,
NT5DC4, NUF2, NUP62, NUSAP1, OIP5, OIT3, ONECUT2, OR2B6, PABIR2, PABPC1L, PAQR4, PBK, PCNX2, PDX1, PFDN6, PKD2L1, PKMYT1, PLK1, PLOD3, POC5, POU2AF2, PPM1H, PRIM2, PRR5L, PRSS51,
PYY2, R3HDML, RDM1, RECQL4, RHEBL1, RNF103-CHMP3, RP11-266L9.4, RP11-486A14.1, RP11-488L18.4, RP11-496H1.1, RP4-730K3.3, RP5-875O13.7, RTKN, RUMY1, RUMY2, RUMY3, RUMY4, SAPCD1, SAPCD2, SGO1, SHD, SKA3, SKIL, SLC12A9, SLC26A6,
SLC36A1, SLC39A5, SLC6A6, SMC4, SOCS5P4, SOWAHA, SPEF2, SPIN2A, SPIN3, STIL, STK31, STRA6, TEDC2, TEX11, TINAG, TMC7, TMT1B, TNFSF11, TOP2A, TPX2, TRBV4-1, TREM2, TRIM10, TRIM15, TRIM59,
TRIP13, TROAP, TTK, TTLL2, TTLL6, UBE2C, UBE2T, UNC5A, UNC93A, VIL1, WDR62, XAF1, ZBTB12, ZBTB45P1, ZMIZ2, ZNF511-PRAP1, ZNF530, ZNF572, ZNF695, ZNF738, ZNF785, ZNF789, ZNF80, ZSCAN16, ZWINT

Down-regulated or lower (250):
MICALL1, JUNB, KIAA0232, GDF6, DLGAP2, NDRG4, ENPP3, SEC24B, CDKN1A, SPIDR, LMBRD1, CTB-50L17.14, ID4, RNF185, CIMAP1C, MT1JP, MCC, CDC42SE1, SMAD2, PAFAH1B1, BCL2L2, MYC, RPL36AL, ABCA8, POLR2E,
DSCAML1, PHYHD1, BAIAP2, S100B, TMEM131L, ANKRD53, AIF1L, SLC25A25, AMFR, RHBDL3, WSB2, SNX33, PHAX, SLC27A6, SCOC, CSRNP1, MAMDC2, GAMT, POLDIP3, ADH1B, ARTN, ETF1, EVA1C, CHL1, SYNGR1,
SRPX, RPL17, EIF5, FAM107A, DLST, TMIE, RIMS4, WASF2, SYN2, LSS, DCP1A, ANKRD35, TMEM132C, BAP1, VEGFD, ATXN1L, MAST4, MMP28, HTR7, KLHL21, GPR27, RND3, STOX1, TUBB2B, SCARA3,
LRRFIP2, HMGCLL1, LGI3, EEF1A1P5, PRSS45P, DPH1, STIM1, ANKRD37, ZNF655, BTBD6, TNXB, MIDEAS, GNG7, COPS4, PRRT4, CHADL, CYB5R1, TSLP, MAFF, RXRG, SLC7A3, EEF1A1P12, CPE, DIRC3, LYVE1,
ASTN1, JUND, CRTAC1, GFRA1, ASPA, SERTM1, TMEM108, ZMIZ1, SPRYD3, KCTD11, PLCD1, EGR1, HLF, RNF145, LYNX1, SCN4B, PIM1, PTPN13, PTPRS, EIF3E, BRD1, EPHB6, LIFR, KCNJ12, CEBPD,
MTHFR, CADM3, DNAJC27, AFF3, FXYD6-FXYD2, EEF2, ELL2, NFE2L2, YBX3, EIF3L, ALDOC, DCT, GRIA3, USP2, LRP10, ETV3, KAZN, SLC7A8, JDP2, TMEFF2, MMRN1, CRY2, TPRG1L, STK32B, DUSP1,
PSKH1, ETFDH, KRT24, GFRA2, GALNT17, PHYHIP, SV2C, CCNT1, FBXO27, ADH1A, RXRA, HPD, TNNT3, HADH, ITGA8, SLC38A2, SLC9A9, ZFP36, SLC66A2, DPT, ATP5F1A, C16orf89, HSDL2, EIF4H, SYNDIG1L,
MAT2A, ENTPD3, NPPC, JPH4, GLUL, ADRB2, EIF4B, GPX3, FXYD1, HIGD1A, IL6R, FOSL2, HK1, PLIN5, SSBP2, ADAMTSL4, SF1, GSTM2, CACNA2D3, RPL22, PTGS1, NKAIN1, ABCC8, DNER, CNTFR,
PCSK2, MTMR3, NELL1, CH25H, KANK1, MAP2K4, KLF2, RPL4, MIDN, BHMT, EML5, MTMR10, LDLR, TBC1D10A, GDF7, KIF1C, KAT5, ADHFE1, CNTN2, CDC37L1, VLDLR, NTF3, BAG5, RELN, AFF4,
LUC7L2, KANK4, RPL3, EPN2, AHNAK, UGCG, SORCS1, B4GALT5, MT1X, NDRG2, ZFYVE9, VAMP2, EPHX1, SNX29, EGFR, EEF1A1, RAB1B, CAMK2B, TINF2, SLC26A4, PKHD1L1, TXNIP, FOSB, SNAP91, SUSD4

Gene set: Significance Interleukin Subunit Gamma GSE142000 1
Study: GSE142000
